Gene list: CPC012 A375 6H-BRD-K56596360-10.0
Species: Homo sapiens
Database: Enrichr library LINCS L1000 Chem Pert
Set type: genes differentially expressed after treatment with a drug or compound
Resource: https://clue.io/

Up-regulated or higher (7):
AASS ABCC3 CD47 CDKN1C DNTTIP2 EIF4B ITGA2

Down-regulated or lower (11):
- ATXN10 (ataxin 10)
- CHD8 (chromodomain helicase DNA binding protein 8)
- CLU (clusterin)
- CSF2RA (colony stimulating factor 2 receptor subunit alpha)
- DDO (D-aspartate oxidase)
- ERG (ETS transcription factor ERG)
- FTSJ1 (FtsJ RNA 2'-O-methyltransferase 1)
- NPRL3 (NPR3 like, GATOR1 complex subunit)
- ZRSR2 (zinc finger CCCH-type, RNA binding motif and serine/arginine rich 2)
- ZSCAN12 (zinc finger and SCAN domain containing 12)
- ZZEF1 (zinc finger ZZ-type and EF-hand domain containing 1)
